# LJP006 MDAMB231 3H-A443654-0.37

Organism: Homo sapiens
Source: Enrichr library LINCS L1000 Chem Pert
Set type: genes differentially expressed after treatment with a drug or compound
Resource: https://clue.io/

Up-regulated or higher (47):
ACSL1, ADA2, ADAM9, AKR1C1, ALDH5A1, BID, CA2, CAV1, CAV2, CCL20, CD44, CDH3, CXCL5, CYP4B1, DHRS3, EIF5A, EREG, GPM6A, GRB7, H1-2, HBB, HLA-DQA1, HLA-DQB1, HOXB6, IGFBP2,
IGFBP5, IGL, IKBKB, LYRM1, METRN, MTSS1, MYOF, NGRN, PAK1, PYCARD, RAPGEF5, RGS5, SCGB1A1, SEL1L3, SLC39A6, ST6GAL1, TFPI2, TGFB1I1, TGFBI, TPGS2, TRIM2, ZNF423

Down-regulated or lower (49):
CDK5R1 CHKA CCNE2 DKK1 RPS11 JUNB KRT5 GNAS MAL SGK1 JUN NFIL3 COL9A3 CHIC2 LCN2 MARCKSL1 MTF2 TENT5A TGFBR3 CBR3 IER3 EED NKX3-1 CDKN1A ENPP1
TBP EPCAM IER2 KRT6B AMIGO2 DDIT4 HOMER1 SNX11 ASXL2 BAG3 DNAJB1 FAS CXCL13 FZD7 MAT2A CRISP3 JADE2 DUSP2 ADRB2 SRSF7 PROM1 ENC1 EGR2 CCNF
